# EGFR OE HUMAN GSE3542 SAMPLE 194

Organism: Homo sapiens
Source: KEA3, kinase perturbations GEO library
Content: genes that change after a single kinase is perturbed (GEO study)

Genes (301):
PCMTD2 NMU CYP26B1 KCTD3 TAF12 ACKR3 CBX1 HEBP1 OSR2 TMEM187 TIA1 H4C15 PDZK1 MAFB GPD1L CHN1 IFI6 CASP6 BDKRB2 LTBP1 HILPDA RMC1 PSPH CBFA2T3 TRAK2
RBBP8 RUFY1 RASGRP1 SUPT4H1 ZNF93 CUX1 REPIN1 HSPB8 NREP SPANXC EVL ZNF107 H2BC8 TBL1XR1 SH3GLB2 HERC6 RPRD1A CCDC47 DTL MPDZ LLGL2 H2BC9 RRN3P2 SPDL1 PODXL
H2BC6 TMEM164 RETREG1 EFHD1 STK26 SLC7A5 PRKACB H2BC5 E2F8 BHLHE41 KIF11 TMEM106B MSMB MKRN1 PYCARD PERP HIRA TXNIP GPC5 MARF1 PGR ANXA9 TRIM24 TCAF1 BTG3
PRCC EGR3 H2AZ2 NPY1R EHF SDC2 MDK OSBPL9 TCFL5 PDCD4 ITGB5 H2AJ MAPK13 LSM8 SLC19A2 CSTA DEPDC1 H2BC7 EIF2S3 SLC39A6 EFEMP1 CBR4 HLA-DRB1 SGK3 CXCL12
TPX2 BST2 FTO RHOB H2AC18 CDKN2AIP CLDN3 NBPF20 RTN3 FLNB TOP2A CNOT6 RAP2C SF3A3 PCYOX1 IFI27 NDC1 SIAH2 SNX7 DYNLT3 MATCAP2 PEG10 ATP6V1F MOCS3 CALCR
LINC00623 PRR15L MEST H2BC21 AOPEP BDH1 FCMR KIF20A SYCP2 UNG CPE SOX3 CLK4 GPER1 SLC6A14 NHP2 BMI1 CTSC NR4A2 SGCG NRIP1 GPATCH1 DERA WWP1 ELOVL2
DPM3 GTF2IP1 IFI44L EFNB2 NCAPG2 SLC27A2 GNAI1 TCN1 KLF10 MYB ARMCX1 GTF2I CKAP2 CDV3 H2BC10 PTP4A1 ELAPOR1 H3C10 TPD52L1 ASCL1 SMAD7 TSPYL5 BMERB1 DCPH1 MED21
RNF43 LSM5 ID1 GREB1 CADM1 ACSL1 SLC1A1 CELSR2 PKP4 EZH2 CDC20 IRS1 NHERF1 DCAF6 CA12 ADD3 TMPRSS3 BCL2L11 SIGMAR1 MEPCE MSRB2 FLAD1 FAM50A MGP DLC1
KCNK15 DDX60 RCN1 IFI44 GULP1 CTSH TPGS2 ANKEF1 PTPMT1 TOM1L1 HSPA4L SMARCD2 PRPF6 PRR7 PRKD3 PPP2R3C TENM3 CYBA ID2 TCEAL1 XK CAPZA2 ASPM KIF5C MARCKSL1
GFRA1 GUSB RALBP1 ATP5IF1 METTL3 AGL ELOVL5 NARS1 WIPF1 H2AC11 BCL2 IFITM1 POT1 HMGB3 H2AC14 H2BC12 SLC27A3 SELENBP1 ARL4A PTBP2 ARF5 GALC SLC2A4RG BRCC3 MOCOS
PPDPF DHX40 TRAPPC11 NET1 NME3 TTC39A PRSS23 CALB2 STIL POLI TBC1D9 IFI35 HERC2P9 ZNF273 EMD COL9A3 FANCL IGF1R H2AC8 RBL2 H2BC12L CTSD H2AC6 PYROXD1 INPP5F
TSPAN5 SH3BP5 EPS8 BRIP1 DNAJC12 ZNF43 RHOBTB3 MFF RFWD3 USP1 CHCHD3 GSTM3 CCN5 RPP25 ITPRID2 MANEA H1-2 HLA-DRB5 CANX RMI1 ASB13 LTN1 CENPU PRKAR2B STC2
MATN2
